Gene set: CRCGN014_HEPG2_3H:L16
Species: Homo sapiens
Database: Harmonizome dataset Carcinogenome Chemical Perturbation Carcinogenicity Signatures
Description: 2-methyl-1-nitroanthraquinone 20.2 um perturbation at 3 h in HEPG2 (Carcinogenome)
Set type: small molecule perturbation
Association: gene-small molecule perturbation associations by differential expression of gene following small molecule perturbation
Measurement: gene expression by L1000 assay

Increased expression (27):
STIMATE, DDIT4, CDPF1, TIAM1, UBQLN2, BACE2, NOTCH1, CARMIL1, KLHL21, GNAI1, CEP57, IER3, GNAI2, CYCS, PRKCH, ANO1, CXCL2, ZBTB18, BAMBI, PLCB3, KCNK1, PEX11A, NPDC1, RBKS, RRAGA,
JMJD1C, UFM1

Decreased expression (20):
LDHD, CCNB2, HMGCS1, PSRC1, OXA1L, CCNB1, VAT1, TXNDC9, WASHC4, SLC7A5, PCNA, PKIG, CASP7, ZNF586, HMG20B, ST6GALNAC2, YTHDF1, TLCD3A, PMM2, SNX11
